Organism: Homo sapiens
Source: Harmonizome dataset LINCS L1000 CMAP Signatures of Differentially Expressed Genes for Small Molecules
Set type: small molecule perturbation
Association: gene-small molecule associations by differential expression of gene following small molecule perturbation
Measurement: gene expression by L1000 assay

Increased expression (19):
- RPL27A (ribosomal protein L27a)
- BASP1 (brain abundant membrane attached signal protein 1)
- MARCKS (myristoylated alanine rich protein kinase C substrate)
- CA12 (carbonic anhydrase 12)
- TLE1 (TLE family member 1, transcriptional corepressor)
- XBP1 (X-box binding protein 1)
- ME1 (malic enzyme 1)
- CRIP1 (cysteine rich protein 1)
- PLEC (plectin)
- IGKV4-1 (immunoglobulin kappa variable 4-1)
- PTP4A1 (protein tyrosine phosphatase 4A1)
- 1060P11.3
- SRPX (sushi repeat containing protein X-linked)
- INSIG1 (insulin induced gene 1)
- PTGES (prostaglandin E synthase)
- MRPS16 (mitochondrial ribosomal protein S16)
- RPS11 (ribosomal protein S11)
- SCD (stearoyl-CoA desaturase)
- TSPAN8 (tetraspanin 8)

Decreased expression (16):
- VTCN1 (V-set domain containing T cell activation inhibitor 1)
- WNT5A (Wnt family member 5A)
- ADM (adrenomedullin)
- TRDV3 (T cell receptor delta variable 3)
- ARG2 (arginase 2)
- AQP1 (aquaporin 1 (Colton blood group))
- TRIM2 (tripartite motif containing 2)
- TRD (T cell receptor delta locus)
- SLC27A3 (solute carrier family 27 member 3)
- CYP4B1 (cytochrome P450 family 4 subfamily B member 1)
- A2M (alpha-2-macroglobulin)
- SFTPA2 (surfactant protein A2)
- TIPARP (TCDD inducible poly(ADP-ribose) polymerase)
- DPYSL3 (dihydropyrimidinase like 3)
- LPAR6 (lysophosphatidic acid receptor 6)
- CEP15 (centrosomal protein 15)

Gene list: BRD-K17086338_-666_HT29_6.0_h_10.0_um
